Organism: Homo sapiens
Source: Harmonizome dataset LINCS L1000 CMAP CRISPR Knockout Consensus Signatures
Set type: gene perturbation
Association: gene-gene associations by differential expression of gene A following perturbation of gene B
Measurement: gene expression by L1000 assay

Increased expression (250):
TNFSF10, IFI27, ENPP2, SFRP1, TFF3, SRC, STXBP2, ITGA6, KLK6, COL15A1, IFITM1, SPRR1B, AKAP8, KRT23, SLC16A1, COG7, ISG20, FXYD3, SLC27A2, HIPK3, GALNT6, ARHGEF3, PSMD10, MMP12, IFIT3,
CLEC2B, S100A7, MAP7, HPGD, GSN, FABP5, CEACAM1, PTER, PDLIM1, CD59, SERPINB3, RPS6KA5, COL4A5, CAVIN2, STOM, TCN1, F2R, IGF2BP3, RCAN1, SPATS2L, SPRR1A, TGFBR2, TIMP3, TRIB2, PDHX,
CXCL10, TMOD3, TLK2, CLIP1, PCLAF, KRT6A, ANXA5, WFDC2, MARCKS, CARMIL1, PLAT, TYMP, CAPRIN1, EHF, ALDH1A1, MIA, SRSF1, TBX3, KRT16, TFF1, ATP6V1G1, MGST2, NR1D2, GZMA, IL18,
CLDND1, SPTBN1, PLSCR3, PSTPIP2, LAPTM4B, MMP11, OASL, ME2, TGFBR3, SULT1C2, PI3, ACTB, CD93, SLC35A3, IFI44L, FZD6, LXN, KLK7, TANK, CXCL14, EXOC5, ADAM10, DMAC2L, APOBEC3B, CNN3,
CSRP3, IDO1, SERPINB2, PPP4R3A, GCK, CTSH, TM4SF1, LGALS2, KLK11, COCH, CANX, THBS1, RSAD2, GNA11, CCNB1IP1, LGALS13, SPOP, MED6, XIC, OAT, COMMD8, AK4, KLF4, RPL26, SVIL,
RPS5, SMAD5, BMAL2, NR2F2, LOX, SPRR3, NAT1, RBM3, ERAP2, RPL35A, CD36, JUNB, CALML4, DEFB4A, GATA6, AOC1, GNS, RXYLT1, SLC39A9, SLC6A14, MPHOSPH8, KLK8, CAVIN3, CRYL1, ABHD17B,
PIGR, AHCYL1, HNMT, KDELR3, DAB2, TYRP1, MAGT1, SINHCAF, GPC3, H2BC5, SLC25A24, ATP5MJ, RNFT1, PFDN4, FBN1, SLC44A4, BTG3, OXA1L, S100A2, SERPINB9, AIM2, CGA, DAZAP2, PSMD11, DCUN1D4,
RHOA, IL1RN, PTBP3, MYB, HSPD1, SAV1, KLK10, GCH1, GADD45G, COPA, LEPROT, TCEAL1, CDCA4, P2RY14, EPHB2, CDK17, KLK5, IER2, ALDH1A2, PCTP, IFIT2, KDM3A, DNAJB9, ANO1, RBBP4,
ELL2, DSC2, NAB1, ARMCX3, CAPN3, LIMA1, MYO1C, GCNT1, CASP1, AKR1C3, ATRX, EOGT, CCN2, RPL36, MAN2A1, SERPINB4, B4GALT4, ATP6V1C1, CCDC88C, MYOF, CHN2, GAS1, PHB1, PEX3, GPATCH8,
BIRC3, BCL10, CSF2RB, CREB3L2, NAAA, GOLT1B, RPS6KA3, CTSK, REV3L, PIGC, ADPRM, PLAU, C1S, HTATIP2, ELAPOR1, PDP1, HERC5, STAT3, KRT6B, B3GNT2, IFIH1, TTN, APOBEC3G, KRT17, NR4A1

Decreased expression (250):
SORL1, SSBP2, KRT7, BLNK, HMGCS1, ABCC3, CHI3L1, APMAP, ASS1, TMT1A, PIEZO1, NELL2, ZIC1, SYBU, CBS, LMO3, CYP1B1, SCG5, TIMP4, HOPX, VAMP1, POU2AF1, ALOX5, PLAAT3, GNAS,
DDAH1, SLC7A5, MAOA, DDR2, AUTS2, MYBL1, FLRT3, NMU, LIMCH1, C3, GAP43, KCNJ16, HAMP, IPO13, CHAC1, SLC1A1, FEZ1, GPM6A, SFTPA2, TSPAN4, NPTX2, NEFM, RPS6KA2, CSK, H2AX,
SLC38A1, TFRC, POLR2I, SPG7, AP2S1, GLDC, DEGS1, CD9, SLPI, DHCR24, RRAGA, CLIP2, MT1M, UCHL1, HTRA1, MMP7, ARHGAP29, SC5D, ZNF415, RNASET2, PCDH9, FTH1, MAP1B, SCD5, KCNS3,
PLXNB2, LRP4, UST, PSD3, EMP2, LPCAT1, MT3, BCHE, WASF1, SHB, PCP4, CDR2L, G6PD, NRN1, VSNL1, SFTPB, HS3ST2, HS2ST1, APBA2, C5AR1, RTN1, PYGB, UCP2, ITM2C, TSPO,
ADCY1, CSPG5, MFAP3L, CD81, GFAP, GUSB, FPR1, AGRN, MB, ZNF580, TUBB2B, EHD1, ALDH2, VPS51, CD320, MET, ESYT1, PRKCSH, TIMM22, SORBS3, RAB13, IGFBP2, MGLL, ATP1A2, NUDT11,
XYLT1, ARRB2, NNMT, PID1, SNX13, PTK2B, SLC20A1, BGN, RAP1GAP2, TUBB4B, HPCAL1, CEP15, BSCL2, TIMP1, TM4SF4, TRAF4, C7, SLC6A1, SAMD4A, PGD, RAMP1, PCCA, MSLN, PTPRE, LTF,
DDAH2, ANKRD11, PLK1, SV2A, ZFPM2, CAMP, SFTPD, LAMB1, AMIGO2, PLAAT1, CD44, CYP1A2, STUB1, QPCT, TOB1, CFI, KIF1A, TBC1D16, ZSWIM8, CUX2, STEAP3, NSUN5P1, CD79A, CCND3, DDIT3,
PSMF1, NSUN5, CP, RABEP2, NLGN4X, DDX11, PXMP2, COL7A1, POLR2L, ENTPD6, ITGA5, NEBL, DDIT4, NVL, SDC1, ZNF423, FAM13A, GPI, CHST2, RGL2, S100A8, CTNND2, ITGA3, CLDN5, POLR2E,
GRB14, LEFTY1, MGP, MBOAT7, CYTH1, CRIP2, UGDH, TCIRG1, GNG11, INTS1, TRIM28, OBSL1, WNT5B, VSIG4, SEMA5A, TUFM, LINC00623, SLC2A6, NETO2, TUBA4A, TFPI2, PUF60, ACD, DGKZ, ZNF331,
RBM34, MAP9, TLN1, DSP, CYFIP2, RANGAP1, C14orf132, SLC75A1, ENAH, RHBDF1, EFHD2, DTX4, C3AR1, B3GAT1, DCLK1, BANP, EMP3, SYT17, PPP1R14B, CNPY3, PTOV1, REEP1, FUT1, MYO6, PNN

Gene set: GSAP
gamma-secretase activating protein (NCBI Entrez Gene Database, 54103)
Link: https://ncbi.nlm.nih.gov/gene/54103
